MYC KD HUMAN GSE5823 CREEDSID GENE 140 DOWN
Homo sapiens, ChEA3 benchmark signatures

Content: genes that go down after a single transcription factor is knocked out, knocked down or overexpressed (GEO study)

Genes (192):
ADGRF4, AMOTL1, ANKRD10, ARB2A, ARL13B, ARMC1, ASCL3, ASH2L, ATR, B3GNT2, BCCIP, BEND3, BEND6, BMS1P1, BOLA1, BTN2A1, C2CD5, CA4, CARD8, CASKIN2, CATR1, CD81, CDC20B, CDC42, CDRT4,
CLC, COMMD9, COQ10A, COQ8A, COXFA4, CPA4, CYP2A6, DANCR, DDRGK1, DDX4, DERL1, DNAJC16, DPP8, DUS3L, EIF2A, ELOA3P, ENOPH1, F2RL2, FAM78A, FCAR, FOXO3, GAPDHS, GASK1A, GMCL2, GORAB,
GPR84, GTF2H3, GTF2I, GUCY1A2, H2AC16, HCG27, HLA-DOA, HOXA9, HSD17B6, HYI, IFI27L2, IGFBP3, IGHV4-31, IRF2BPL, JPT2, KIF14, KLHL23, KLK15, KLRC4, LDHAL6B, LEFTY2, LILRA4, LIMA1, LINC00628, LINC01393,
LNPEP, LRAT, LRFN3, LRP6, LSM14B, LTO1, MAP4, MED30, MIOX, MLNR, MMP17, MMP23B, MRI1, MRPS6, MYBBP1A, MYO1E, NAA10, NAA15, NAT14, NDUFA8, NF2, NNT-AS1, NOD1, NOG, NOLC1,
NOP10, NPY1R, NSUN5P1, NT5C3B, NTAN1, OR8D2, PADI2, PCDHB15, PEX3, PHACTR2, PIP4P2, POMP, PPP2R3B, PPP4R4, PRKG1, PROK1, PROS1, PRPSAP1, PRR19, PRSS3P2, PRSS50, PSPC1, PTS, PYCARD, R3HDM1,
RAB11A, RAB11FIP4, RAB27A, RAB28, RABGGTB, RASGRF2, RCC2, REG3A, RFPL2, RMI1, RNF182, RPS4XP6, RRAGB, RRP7BP, RUBCNL, S100A4, SCARF1, SCN3B, SCNN1D, SFTPB, SGCD, SGCE, SLC30A1, SLC30A2, SLC35E3,
SMYD5, SNW1, SPMIP11, SRRT, SSR4P1, SSTR3, SURF2, SYNE4, SYT3, TAF1, TATDN2, TBC1D16, TBC1D23, TBX1, TCL1A, TENT2, TEX19, TMEM128, TMEM161A, TMT1A, TNFSF13, TRABD, TRMT112, TSHZ1, TUBA8,
UBC, UNC50, UROS, UTP3, VAC14, VANGL2, VWA8, WDPCP, WDR87, WNK4, YJEFN3, ZCWPW2, ZDHHC5, ZNF117, ZNF197, ZNF362, ZNF780B
